# BRD-K36737713_AG 957_HEPG2_6.0_h_10.0_um

Organism: Homo sapiens
Source: Harmonizome dataset LINCS L1000 CMAP Signatures of Differentially Expressed Genes for Small Molecules
Set type: small molecule perturbation
Association: gene-small molecule associations by differential expression of gene following small molecule perturbation
Measurement: gene expression by L1000 assay

Increased expression (51):
- TXN (thioredoxin)
- AKR1C1 (aldo-keto reductase family 1 member C1)
- HSPA6 (heat shock protein family A (Hsp70) member 6)
- ZFAND5 (zinc finger AN1-type containing 5)
- MXI1 (MAX interactor 1, dimerization protein)
- NEAT1 (nuclear paraspeckle assembly transcript 1)
- XIST (X inactive specific transcript)
- GCLC (glutamate-cysteine ligase catalytic subunit)
- SQSTM1 (sequestosome 1)
- SLC31A2 (solute carrier family 31 member 2)
- TUBB2A (tubulin beta 2A class IIa)
- SPRR3 (small proline rich protein 3)
- AKR1C2 (aldo-keto reductase family 1 member C2)
- AKR1C3 (aldo-keto reductase family 1 member C3)
- GCLM (glutamate-cysteine ligase modifier subunit)
- PRNP (prion protein (Kanno blood group))
- SLC7A11 (solute carrier family 7 member 11)
- RND3 (Rho family GTPase 3)
- LTF (lactotransferrin)
- GABRP (gamma-aminobutyric acid type A receptor subunit pi)
- ME1 (malic enzyme 1)
- TXNRD1 (thioredoxin reductase 1)
- HMOX1 (heme oxygenase 1)
- ABHD4 (abhydrolase domain containing 4, N-acyl phospholipase B)
- SERPINB3 (serpin family B member 3)
- SFN (stratifin)
- TRIM16 (tripartite motif containing 16)
- SRGN (serglycin)
- 1060P11.3
- AKR1B10 (aldo-keto reductase family 1 member B10)
- S100A7 (S100 calcium binding protein A7)
- CSTA (cystatin A)
- PLAAT3 (phospholipase A and acyltransferase 3)
- ADM (adrenomedullin)
- SERPINB2 (serpin family B member 2)
- QPCT (glutaminyl-peptide cyclotransferase)
- S100A9 (S100 calcium binding protein A9)
- ANPEP (alanyl aminopeptidase, membrane)
- DDIT4 (DNA damage inducible transcript 4)
- S100A8 (S100 calcium binding protein A8)
- SLC6A8 (solute carrier family 6 member 8)
- COXFA4L2 (cytochrome c oxidase hypoxia associated subunit FA4L2)
- RHCG (Rh family C glycoprotein)
- GABRE (gamma-aminobutyric acid type A receptor subunit epsilon)
- KLF4 (KLF transcription factor 4)
- EZR (ezrin)
- HSPB8 (heat shock protein family B (small) member 8)
- ATF4 (activating transcription factor 4)
- RGCC (regulator of cell cycle)
- SLC22A4 (solute carrier family 22 member 4)
- IDS (iduronate 2-sulfatase)

Decreased expression (47):
ACAA1, ALDH1A3, ARPC1B, BDH1, CALU, CCND1, CKB, CPS1, CSGALNACT1, DCK, DDX3Y, DLC1, EFNB2, ERBB2, EXOSC4, FABP1, FHL1, GFRA1, GPX3, ID1, IFITM1, IFITM2, IFITM3, IGFBP1, INPP5A,
ITGA3, KIF14, MARCKSL1, MXRA5, NFIB, NMU, PCP4, PRKCH, PSD3, PTGIS, PXMP2, RPS11, SCG5, SORBS1, SORBS3, SORD, SRPX, TBC1D16, TBC1D31, TUSC3, UGT2B28, USP13
